Organism: Homo sapiens
Source: Enrichr library LINCS L1000 Chem Pert
Set type: genes differentially expressed after treatment with a drug or compound
Resource: https://clue.io/

Up-regulated or higher (73):
GLUL, ZXDC, AQP1, B4GALT4, NPAS2, NUPR1, ZWILCH, AURKB, NIT1, FN1, ENPP1, EAF2, HNF4A, TMEM230, ERAP1, CBLB, RAB11FIP2, CASP1, MTCL2, ADGRE5, RFC2, AKR1A1, CRY2, RAB11A, HMGXB4,
ARHGAP12, G6PC2, NUDT7, CDH15, MYCBP, EDEM3, DHRS7, H2BC8, AMZ2, FAM182B, PSMD9, BBIP1, TMCO1, FDFT1, RAC2, HLA-DRA, CD207, KCNMA1, ARHGDIA, MTF2, KXD1, ATN1, CRTC3, PKP3, PLEKHH3,
CNOT6, EIF4E, CDHR1, SPIDR, EPB41L1, GNPAT, CRIM1, CHN1, APMAP, PTK2B, DECR2, SLCO5A1, NRG1, HLA-DRB4, DTL, CD24, MAP2K3, ZNF329, RAP1GAP, CGGBP1, CDC14B, EPHA3, DICER1

Down-regulated or lower (71):
ACOT9, ADAM23, ADRB2, ALDOB, APRT, ARHGAP19, ARHGAP22, ARID3B, ASAP3, ATG12, AURKA, BMP8B, BTBD3, CAPN10, CAPNS1, CCDC40, CCDC81, CCR1, CD163, CDV3, CEP85, COBLL1, COL19A1, COMMD8, COPZ2,
CREBBP, CREG1, CTDSP2, CYBB, CYP1A1, CYP51A1, DEPDC5, DGCR6L, DKC1, ERLIN2, FHL1, FPGS, GALNT1, GART, GNAT1, HBS1L, HLA-DOA, ITGB4, ITGB5, KCNS1, LGI1, LPGAT1, LSM6, MAPKAPK2, MAPKAPK5,
NPHS1, NPM1, NPRL3, NPY4R, PKLR, PMS2P5, PNLIPRP2, PPID, PTGES, REX1BD, RNMT, RREB1, RSU1, SMARCC1, SMNDC1, TAOK2, TIMM9, TM4SF1, TNFRSF11B, TNIP1, UTP25

Gene list: CPC006 THP1 6H-retinoic acid-40.0
